Organism: Rattus norvegicus
Source: Enrichr library DrugMatrix
Set type: genes differentially expressed in rat or human cells and tissues after a compound
Resource: https://ntp.niehs.nih.gov/drugmatrix/

Up-regulated or higher (296):
Sar1b, Timm10, Pttg1ip, Ppm1b, Nit2, Lamp2, Adra2b, Mrpl28, Tmem50a, Fmo1, Creg1, Il6r, Bcas2, Mbl1, Hbp1, Psma6, Rdh16, Swi5, Tmbim6, Plekhf1, Peli1, Ndufb8, Tmt1a, Trappc6a, Znrf1,
Rraga, Ak2, Ccdc47, Isca1, Ube2b, Atp5mc1, Gamt, Zeb1, Cideb, Ube2r2, Nsun2, Ctsl, Cd1d1, Gtf2b, Fzd5, Hsd17b6, Plg, Fah, Orm1, Sod1, Idh3g, Pitpnb, Zfp354a, Ahcy, Farsb,
Aif1, Pts, Serp1, Fmo3, Hspb3, Atp5pb, Nipsnap1, Gda, Kansl2, RGD1561181, Pfkfb1, Csde1, Psma1, Acaa1b, Fam98a, Agt, Rrad, Ephx2, Rps8, Pigu, Ugt2b15, H1f0, Pdia3, Naxe, Pccb,
Copz2, Eci3, Rpl18, Slc37a4, Fh, Gdf15, Dnase1l3, Myo1b, Slc3a2, Hal, Abhd14b, Srsf5, Rbp1, Rpl23, Atp5po, Mat1a, C4bpa, Nr1i2, Glyatl2, Cycs, Mgmt, Cldn3, Csad, Eif2s2, Gnb1,
Acadm, Rpl10a, Lamtor1, Hp, Nedd4, Pnp, Nudt4, LOC100912041, Cyp17a1, Akr1c14, C1qbp, Cdc42, Msrb1, Bsg, Acsl1, Polg2, Pkdcc, Iah1, Pgam1, Parl, Canx, Tcp1, Psmc5, Cpb2, Tfrc,
Ubqln1, Mtss1, Tm4sf4, Bzw1, Enpp2, Ctsc, Pgap2, Ivns1abp, Use1, Kynu, UGT1A6, Ptgr1, Ubl4a, Tsku, Reln, Wbp1l, Akr1d1, LOC498277, Ciapin1, Acadvl, Pcp4l1, Nr0b2, Degs1, Slc7a9, Rpl12,
Psmd6, Gdi2, Acta2, Tns1, Dst, Pnpla2, Slco1a1, Snrnp25, Slc25a20, Ptgis, Mrpl9, Ceacam1, Klkb1, Azgp1, Timm23, Cdkn1a, Tmem14c, Urah, Stat2, Cpt1a, C9, Selenop, Apoe, Ces1e, Nob1,
Rnh1, LOC679725, Cbr4, Nrbp2, Fkbp5, Serpina3n, Ubr7, Sds, Dmgdh, Npm1, C1h11orf58, Ndufa10l1, Hsd3b7, Psmg1, Cyp2a2, SULT1C1, Rps6, Cpq, Rnf139, Retsat, Klc4, Slc2a2, Upb1, Eif4a1, Copb2,
Itih4, Sult1b1, Hoga1, Apoa1, Prkag1, Cd302, Cth, Gc, Adh1c, Bola1, RGD1563521, Atp1b1, Gstm1, Gsta3, Stat3, Rps19, Glmp, C5l1, Gjb1, Pbld1, Pdpk1, Ak3, Cavin3, Ca3, Ctss, Echs1,
Marchf6, Pxmp4, Hnrnpa1, Etf1, Reep6, Spp2, Dpys, Tmed2, Hnrnpf, Ephx1, Puf60, Atrn, Bach1, Gys2, Rack1, Mrpl17, Mpc1, Pdk2, Lamp1, Nt5e, Klf9, Vps29, Vdac2, Mrfap1, C17h6orf62-ps1,
Cmbl, Gnmt, Retreg1, Lrpprc, Coa5, Tat, Lcat, Fgb, Clec4f, Acox1, Suclg1, Hspa13, Srp72, Rab11a, Amacr, Mrps35, Polr2i, Sec11a, Unc50, Slc25a3, Isg20l1, Egfr, Minpp1, Cd14, Osbpl9,
Itih3, Cnppd1, Rab29, Thada, Nedd8, Igfbp3, Usp2, Sdf2l1, Acadl, Tpm4, Pgrmc1, Ppp1cc, Pdia4, Itm2c, Uox, Arl1, Alb, Cd63, Secisbp2l, Klf15

Down-regulated or lower (304):
Cisd1, RGD1565157, Kdm5b, Pecr, As3mt, Hnrnpm, Dnajc3, Sert1, Pacc1, Ghdc, Baat, Hsd17b10, Slco2b1, Ldhal1, Txn1, Rnls, Rpl6, Clta, Zfp36l1, Rpl10, Rab5if, Dgat2, Plbd2, Gabarap, Enpp3,
Pnrc1, Acly, Osgin1, Clp1, Mrpl15, Tpt1, Cstb, Nlgn2, Gbe1, C1qc, Optn, Ang, Comt, Tprg1l, Fasn, Hao2, Bckdhb, G6pc1, Lipc, Khk, Rnase4, Sumo3, Akap4, Tubb4b, Mrpl16,
Cyp2e1, Lage3, Cdv3l1, Aox1, Hmga2, Manf, Chst10, Cyp7a1, Gcgr, Apoa2, Hadh, Tyrobp, Mvd, Fetub, Ndufa5, Pabir1, Atp5mc2, Esd, Fth1, Sparc, Cfi, Cope, Cyp4f6, Cxxc5, LOC120102456,
Sigmar1, Cmc1, Chchd3, Myd88, G0s2, Sc5d, RGD1564906, Psmd3, Depp1, Kcna2, Wsb2, Sec63, Cops4, Arhgef19, Smpd1, Kti12, Idi1, C8b, Asic3, Pex5, Pcbp1, Erlin1, Rpl29, Pon1, Rarres2,
Adi1, Mtarc1, Mgat4b, Rps20, Lhfpl3, Rps10, Rai14, Apoc1, Selenof, Fads1, Ndufb10, Bri3, Asgr2, Prph, Tsc22d1, Nme2, Cops9, Mdh2, Etfb, Cd74, Slc27a2, Ndufa3, Smco4, Oaf, Cox5a,
Adora3, Ndufv2, Kank1, P4hb, Ccl6, Hpn, Ran, Mrnip, Apcs, Vkorc1, Psma4, Pon2, Cyp2f4, Rpl35a, Hmgcs1, C1s, Tgoln2, Shfl, CES5, Dram2, Inpp5b, Serpina10, Apoa5, Map2k5, Nr1h4,
Dusp3, Crot, Acss2, Nsdhl, Gstt3, Rida, Copa, Pklr, Serpina11, Fads2, Mrpl43, Inhbe, Anapc11, Mrpl53, Acsl4, Ldha, Macrod1, Stmp1, Usp5, Mrps16, Ei24, Rpl39, Snx3, C1h19orf12, Tm9sf2,
Grhpr, Sdhd, Tln1, Slc22a1, Acat1, Pgrmc2, Pigr, Vps51, Ubl3, Tmem97, Nptxr, Gsta2, Ndufb7, Sdc2, Serpind1, Mrpl30, Cyp3a18, Arap1, Abcc6, Atp5f1c, Cdo1, Stard10, C1qa, Pemt, Cp,
Rcl1, Vtn, Pdcd6ip, Icam1, Pet100, Nrep, Sult1a1, Ptpa, Fabp7, Hspa8, Emc3, Cyp51, Ostf1, Aadat, Rbm25l1, Lrp1, Gucy1b2, Hhex, Uso1, Atp5mc3, Spcs3, Xylb, Cmpk1, Psmb3, C3,
Id2, Rbm8a, Adtrp, Gsr, Sult2a1, Nfe2l2, Rbbp7, Zfp36, Pc, Tgm2, Uqcrh, Rrp7a, Slc19a2, Gsap, Immt, Slc25a25, Cyp2c22, Popdc2, Stap2, Hacl1, Cxcl12, Atp5f1a, Glod5, Fabp1, Npc2,
Fdft1, Tacr1, Ltap1, Fbxw5, Clpx, Pmpca, Cdh1, Sdhb, Tram1, Serping1, Furin, Acp2, Cpeb4, Mrps5, Vmp1, Xirp1, Hspe1, Rpl32, Smim14, Cyp8b1, Dlc1, Rps17, Pah, Tbca, Sub1,
Ugdh, Anp32a, Ppa1, Pdia5, Dcxr, Clu, Stbd1, Hrg, Hnrnpk, Os9, Cul3, Nipsnap3a, Smad5, Ibsp, Rnf130, Tmem176a, Stac3, Msmo1, Tmem205, Mif, Luc7l2, Tmem150a, Chpt1, Rps15, Ndufb11,
Pxmp2, Rbis, Slc22a18, Churc1

Gene set: Tamoxifen-64 mg/kg in Corn Oil-Rat-Liver-0.25d
